CPC006 NOMO1 6H-phorbol-12-myristate-13-acetate (pma)-10.0
Homo sapiens, Enrichr library LINCS L1000 Chem Pert

Set type: genes differentially expressed after treatment with a drug or compound
Resource: https://clue.io/

Up-regulated or higher (165):
AASS, ABCA5, ACAA2, ACAN, ACSBG1, ADAM11, ADAM28, ADARB1, ADCYAP1, ADH5, AHR, AIRIM, AKAP13, AKR1B1, ALG12, ALOX5AP, ALX3, ANKRA2, AOX1, AQP1, ARHGAP33, ARID5B, ASRGL1, ATF1, ATP11A,
ATP2B1, ATP2B3, ATP2C1, ATP5F1D, ATXN10, ATXN2L, B4GALT4, BEX4, BHLHE40, C11orf71, C5, CAPG, CAPRIN1, CARMIL1, CAV1, CCDC106, CCR9, CDC40, CDC45, CDHR1, CENPS, CEP68, CEP72, CEP76, CFH,
CHEK1, CHMP1B, CLDN7, CLN8, CLU, CNPY2, COIL, COX7C, CPA2, CPD, CTAGE1, CTBP2, CYP51A1, DDX28, DDX4, DHRS7, DIPK2B, DLEC1, DOCK6, DPM2, DTNA, DYRK1B, EDEM3, EFR3A, EIF1AX,
EMC7, ENDOU, ENSA, EOLA1, EPHA3, ERLIN1, F11R, FAM149B1, FAM153A, FOXM1, FOXN3, GJB3, GLUL, GOLGA2, GULP1, HAVCR1, HBB, HDAC6, HNF4G, HNRNPH3, HSPG2, HTR2C, HTR3A, HTR5A, IGFBP1,
IGFBP2, IL17RC, INF2, ITGB5, ITM2B, JPT2, KCNJ1, KCNJ12, KCNMA1, KDELR2, KIF18B, KRT4, LAMB4, LILRB3, LPAL2, MACROH2A1, MIA2, MYO10, NABP1, NALF1, NEMP1, NOS3, NOSIP, NOTCH1, NPRL2,
NRXN2, OAT, OGFRL1, OR2B2, PAX4, PCCB, PDLIM4, PHKB, PKLR, PKP3, PLCE1, PMAIP1, PMM2, PPFIBP2, PPIA, PPP1CC, PPP2R5D, PRPF18, PTK2B, PTPA, REEP5, SLC19A4P, SLC5A6, SMC1A, SPAG7,
ST8SIA3, SUB1, SYK, SYNRG, TBC1D1, TBX10, TCERG1, TCF12, TCF21, TNK2, VCP, VWA7, WASHC4, XRCC4, ZNF329

Down-regulated or lower (127):
AKR1C1, ARF1, STAT5B, MAPKAPK2, DPF2, CD7, CAST, BAHD1, CAPNS1, PTK2, GNRHR, CLPP, ZNF862, CCDC81, ASH1L, CCDC144A, GUSBP11, NUS1P3, ATP6V0E1, PECR, ZMYM2, CPEB1, ZC2HC1C, CDHR5, CRY2,
ATXN7L1, GP2, AGGF1, EPRS1, CHKA, QTGAL, C9, BRCA2, TGFBR2, ASGR2, NR1H2, GUCY1A2, ERG28, PLS1, DNAJC16, CRB1, BCAT1, CEMP1, NR5A2, MYL9, CNOT4, CNTNAP1, RAB27A, FAM163A, ACRV1,
MACF1, LSR, AP3S2, HCG4B, CYFIP1, HPGDS, CASP7, BLK, CAPRIN1, DAXX, CCNC, PCM1, CACNG2, DSP, ADA, NR5A1, NT5DC2, LPAR2, LAMA3, ADAM3A, CPE, CEP135, CHD3, CAPRIN2, GABBR1,
ASB4, ELK4, CD163, GTPBP4, BHMT2, TMEM255A, TGM2, ADRA1A, BBS4, CLN5, AK2, EFCAB14, JMJD6, ERBB2, SMARCC1, EXTL1, APOC4, PLAC4, CHRNG, ABHD2, DGCR6L, WSB1, PRKACA, B4GALT1, IFNA2,
RECK, CRYAB, ICAM3, KIT, ABHD5, FBXW4P1, IER3, TIMM17B, CLTB, IKBKE, ADGRB1, AOAH, GATA3, CADM1, ATP7A, EPB41L1, ESRRA, COASY, HDAC2, CLSTN1, ANKRD2, LOC100499177, ZNF83, CANT1, FGA,
EPHX2, DOT1L
